Organism: Homo sapiens
Source: Enrichr library LINCS L1000 Chem Pert
Set type: genes differentially expressed after treatment with a drug or compound
Resource: https://clue.io/

Up-regulated or higher (70):
- ABCD3 (ATP binding cassette subfamily D member 3)
- ABHD6 (abhydrolase domain containing 6, acylglycerol lipase)
- ABI2 (abl interactor 2)
- ABI3BP (ABI family member 3 binding protein)
- ACSF2 (acyl-CoA synthetase family member 2)
- ADA (adenosine deaminase)
- ADCYAP1 (adenylate cyclase activating polypeptide 1)
- AKIRIN2-AS1
- AKR1A1 (aldo-keto reductase family 1 member A1)
- ARG2 (arginase 2)
- ASAP2 (ArfGAP with SH3 domain, ankyrin repeat and PH domain 2)
- ATP6V0E1 (ATPase H+ transporting V0 subunit e1)
- BAHCC1 (BAH domain and coiled-coil containing 1)
- BIRC2 (baculoviral IAP repeat containing 2)
- BTBD3 (BTB domain containing 3)
- CA14 (carbonic anhydrase 14)
- CA3 (carbonic anhydrase 3)
- CAPN10 (calpain 10)
- CBLL1 (Cbl proto-oncogene like 1)
- CCKBR (cholecystokinin B receptor)
- CD33 (CD33 molecule)
- CENPQ (centromere protein Q)
- CEP76 (centrosomal protein 76)
- CFH (complement factor H)
- CH25H (cholesterol 25-hydroxylase)
- CIAO3 (cytosolic iron-sulfur assembly component 3)
- CLEC16A (C-type lectin domain containing 16A)
- CLEC4A (C-type lectin domain family 4 member A)
- COA1 (cytochrome c oxidase assembly factor 1)
- CYP2E1 (cytochrome P450 family 2 subfamily E member 1)
- DCTD (dCMP deaminase)
- EBNA1BP2 (EBNA1 binding protein 2)
- ETV2 (ETS variant transcription factor 2)
- FAM13B (family with sequence similarity 13 member B)
- FOXM1 (forkhead box M1)
- FTSJ1 (FtsJ RNA 2'-O-methyltransferase 1)
- GTF2H3 (general transcription factor IIH subunit 3)
- HERC5 (HECT and RLD domain containing E3 ubiquitin protein ligase 5)
- HK1 (hexokinase 1)
- IL6ST (interleukin 6 cytokine family signal transducer)
- ITGAV (integrin subunit alpha V)
- ITGBL1 (integrin subunit beta like 1)
- KLHDC8A (kelch domain containing 8A)
- KNG1 (kininogen 1)
- LTF (lactotransferrin)
- MAP7D1 (MAP7 domain containing 1)
- MLEC (malectin)
- MLX (MAX dimerization protein MLX)
- MPZL1 (myelin protein zero like 1)
- MTERF3 (mitochondrial transcription termination factor 3)
- MTF2 (metal response element binding transcription factor 2)
- MVB12B (multivesicular body subunit 12B)
- NPHP1 (nephrocystin 1)
- NPHP4 (nephrocystin 4)
- NPRL2 (NPR2 like, GATOR1 complex subunit)
- NRXN3 (neurexin 3)
- PAGR1 (PAXIP1 associated glutamate rich protein 1)
- PGM5 (phosphoglucomutase 5)
- PHKA1 (phosphorylase kinase regulatory subunit alpha 1)
- PKP3 (plakophilin 3)
- PRCP (prolylcarboxypeptidase)
- PRPF4 (pre-mRNA splicing tri-snRNP complex factor PRPF4)
- PRPF40A (pre-mRNA processing factor 40A)
- PYCR3 (pyrroline-5-carboxylate reductase 3)
- RRAGA (Ras related GTP binding A)
- SMC1A (structural maintenance of chromosomes 1A)
- SYK (spleen associated tyrosine kinase)
- TAFAZZIN (tafazzin, phospholipid-lysophospholipid transacylase)
- TRIM13 (tripartite motif containing 13)
- USP15 (ubiquitin specific peptidase 15)

Down-regulated or lower (127):
- ABHD2 (abhydrolase domain containing 2, acylglycerol lipase)
- ABLIM1 (actin binding LIM protein 1)
- ACAA1 (acetyl-CoA acyltransferase 1)
- ACADL (acyl-CoA dehydrogenase long chain)
- ACRV1 (acrosomal vesicle protein 1)
- ACSM3 (acyl-CoA synthetase medium chain family member 3)
- ACTG1 (actin gamma 1)
- AGFG2 (ArfGAP with FG repeats 2)
- AKAP13 (A-kinase anchoring protein 13)
- AKR1B1 (aldo-keto reductase family 1 member B)
- AKT2 (AKT serine/threonine kinase 2)
- ALOX5 (arachidonate 5-lipoxygenase)
- ALX4 (ALX homeobox 4)
- ANK1 (ankyrin 1)
- AOAH (acyloxyacyl hydrolase)
- AOX1 (aldehyde oxidase 1)
- AP3S2 (adaptor related protein complex 3 subunit sigma 2)
- ARHGAP25 (Rho GTPase activating protein 25)
- ARID4B (AT-rich interaction domain 4B)
- ARMC7 (armadillo repeat containing 7)
- ARNT (aryl hydrocarbon receptor nuclear translocator)
- ASMT (acetylserotonin O-methyltransferase)
- ASS1 (argininosuccinate synthase 1)
- ATF7IP (activating transcription factor 7 interacting protein)
- ATG4B (autophagy related 4B cysteine peptidase)
- ATP2A3 (ATPase sarcoplasmic/endoplasmic reticulum Ca2+ transporting 3)
- ATP5PO (ATP synthase peripheral stalk subunit OSCP)
- ATP6V0C (ATPase H+ transporting V0 subunit c)
- ATXN7L1 (ataxin 7 like 1)
- BCL7A (BAF chromatin remodeling complex subunit BCL7A)
- BCLAF1 (BCL2 associated transcription factor 1)
- BTC (betacellulin)
- CA4 (carbonic anhydrase 4)
- CACNB1 (calcium voltage-gated channel auxiliary subunit beta 1)
- CAMK2A (calcium/calmodulin dependent protein kinase II alpha)
- CAPN2 (calpain 2)
- CCL5 (C-C motif chemokine ligand 5)
- CCR1 (C-C motif chemokine receptor 1)
- CD320 (CD320 molecule)
- CD7 (CD7 molecule)
- CDC73 (cell division cycle 73)
- CFLAR (CASP8 and FADD like apoptosis regulator)
- CHAT (choline O-acetyltransferase)
- CHI3L1 (chitinase 3 like 1)
- CIB2 (calcium and integrin binding family member 2)
- CNTRL (centriolin)
- COBLL1 (cordon-bleu WH2 repeat protein like 1)
- COG7 (component of oligomeric golgi complex 7)
- CPD (carboxypeptidase D)
- CRCT1 (cysteine rich C-terminal 1)
- CREB1 (cAMP responsive element binding protein 1)
- CREBBP (CREB binding lysine acetyltransferase)
- CRYZL1 (crystallin zeta like 1)
- CSNK1A1 (casein kinase 1 alpha 1)
- CSRNP2 (cysteine and serine rich nuclear protein 2)
- CSRP2 (cysteine and glycine rich protein 2)
- CTNNA1 (catenin alpha 1)
- CTNNA2 (catenin alpha 2)
- CYP27B1 (cytochrome P450 family 27 subfamily B member 1)
- CYP4F11 (cytochrome P450 family 4 subfamily F member 11)
- DAP (death associated protein)
- DCPS (decapping enzyme, scavenger)
- DDX6 (DEAD-box helicase 6)
- DEPDC5 (DEP domain containing 5, GATOR1 subcomplex subunit)
- DOC2B (double C2 domain beta)
- DOCK6 (dedicator of cytokinesis 6)
- DOK2 (docking protein 2)
- DPP6 (dipeptidyl peptidase like 6)
- DUSP4 (dual specificity phosphatase 4)
- EED (embryonic ectoderm development)
- EFEMP2 (EGF-like fibulin extracellular matrix protein 2)
- ELP5 (elongator acetyltransferase complex subunit 5)
- ERP44 (endoplasmic reticulum protein 44)
- EXOC6B (exocyst complex component 6B)
- EXOSC2 (exosome component 2)
- FKBP4 (FKBP prolyl isomerase 4)
- FKBP8 (FKBP prolyl isomerase 8)
- FOXO1 (forkhead box O1)
- GATA3 (GATA binding protein 3)
- GH1 (growth hormone 1)
- GNG12 (G protein subunit gamma 12)
- GOSR1 (golgi SNAP receptor complex member 1)
- GPD2 (glycerol-3-phosphate dehydrogenase 2)
- GPRC5B (G protein-coupled receptor class C group 5 member B)
- GRM2 (glutamate metabotropic receptor 2)
- GYG2 (glycogenin 2)
- HADHB (hydroxyacyl-CoA dehydrogenase trifunctional multienzyme complex subunit beta)
- HDAC6 (histone deacetylase 6)
- HK3 (hexokinase 3)
- HLA-B (major histocompatibility complex, class I, B)
- HMG20B (high mobility group 20B)
- HMGCR (3-hydroxy-3-methylglutaryl-CoA reductase)
- HNRNPAB (heterogeneous nuclear ribonucleoprotein A/B)
- HS3ST1 (heparan sulfate-glucosamine 3-sulfotransferase 1)
- HSD17B12 (hydroxysteroid 17-beta dehydrogenase 12)
- IGFBP1 (insulin like growth factor binding protein 1)
- IGHM (immunoglobulin heavy constant mu)
- KRT31 (keratin 31)
- LAMA3 (laminin subunit alpha 3)
- LDLRAD4 (low density lipoprotein receptor class A domain containing 4)
- LINC00652 (long independently transcribed non-coding RNA 652)
- LRRC15 (leucine rich repeat containing 15)
- NALF2 (NALCN channel auxiliary factor 2)
- NFE2L2 (NFE2 like bZIP transcription factor 2)
- NIPSNAP2 (nipsnap homolog 2)
- NRAS (NRAS proto-oncogene, GTPase)
- NTRK2 (neurotrophic receptor tyrosine kinase 2)
- OR10J1 (olfactory receptor family 10 subfamily J member 1)
- PPP2R5D (protein phosphatase 2 regulatory subunit B'delta)
- PRKACA (protein kinase cAMP-activated catalytic subunit alpha)
- RAB4A (RAB4A, member RAS oncogene family)
- RAI14 (retinoic acid induced 14)
- RETREG2 (reticulophagy regulator family member 2)
- RIGI (RNA sensor RIG-I)
- RXYLT1 (ribitol xylosyltransferase 1)
- SESN1 (sestrin 1)
- SINHCAF (SIN3-HDAC complex associated factor)
- SLC35F6 (solute carrier family 35 member F6)
- SMNDC1 (survival motor neuron domain containing 1)
- TJP1 (tight junction protein 1)
- TNIP1 (TNFAIP3 interacting protein 1)
- TRIB1 (tribbles pseudokinase 1)
- TRMT5 (tRNA methyltransferase 5)
- TXNL4B (thioredoxin like 4B)
- UBE3C (ubiquitin protein ligase E3C)
- XBP1 (X-box binding protein 1)
- ZNF586 (zinc finger protein 586)

Gene set: CPC006 U937 6H-wortmannin-10.0
